Organism: Homo sapiens
Source: Enrichr library LINCS L1000 Chem Pert Consensus Sigs
Set type: genes differentially expressed after treatment with a drug or compound
Resource: https://maayanlab.cloud/sigcom-lincs/#/Download

Up-regulated or higher (244):
ENPP2 PTTG1 GAD1 CCNB1 BARD1 CFI COL4A6 SPOCK1 DCPH1 HSD11B1 THBS4 HSPA8 TOR1AIP1 RASA1 PPIC HIGD1A RAB13 TYRP1 EGR2 REV3L NEK7 CBFB MCM3 GSN HNRNPL
CLEC11A TBL1XR1 CCN2 GALNT11 DLGAP5 ECM2 NCK2 IL33 CCNE2 MXRA7 GPNMB ATP5MC3 PTCH1 SCG5 IFI16 RABGAP1 BDH2 RBM3 GNG10 DDHD2 REV1 TSPYL4 TPBG PROS1 VRK1
SELENOT MYLIP KIF20A HOPX LIMA1 CYTL1 MYB UBA3 DONSON MRPS30 SKP2 PLEKHA5 PPP1R12A LSM5 CH25H DIMT1 ARL6IP5 SKP1 HTR2B ARID4B MCM4 SUB1 MYH10 KPNA2 RHOBTB3
LYRM1 CHD9 SUZ12 SNX7 HMGB3 SORBS1 PCOLCE2 KRAS NAE1 FAM3C WASHC3 MYLK PWP1 LRIG1 PCLAF OAT MREG GPM6B SMC1A TMEM50A FAM13B CBR3 CDK8 HSBP1 NUP37
APOD BMPR1A RAB40B IFI6 EGR3 ECI2 PIK3R1 COL21A1 TFF3 TRAF5 PDLIM3 GINS1 ITGBL1 SPARCL1 SMARCD2 CFH NAA15 ATXN1 RRM2 HOXA10 DPYSL3 ID3 NAP1L3 ALDOC COMP
JMJD6 CXCL14 SPARC LRP4 GGH ASPN ATP6V1D KANK2 NDN LYPLA1 HPRT1 ADGRG2 RPS4Y1 SERINC5 CDC20 BAZ1A FAP SLC25A32 MNAT1 RNF139 ADH5 AK4 HMGA2 TJP2 ORM1
SFRP4 NASP CRYL1 ID4 GRB14 C1QTNF3 LAMP5 IGF1 ATRX PLPPR1 PLCB1 PIP4K2A ANGPTL2 CDC14B KANK1 FABP1 COL14A1 DPT ASCC3 NUP93 CILP SNAI2 GYG2 ANAPC10 GPHN
DPY19L4 CEP350 MAD2L1 CHRDL1 CTSO LAMC1 COMMD10 MRPL13 ADD3 AP3S1 PRKAR1A NAT1 NMI ENAH MBNL1 STK10 DEGS1 TRMT11 ALCAM STAT3 GOLGA8A BAG2 PCP4 LY6E PSMD10
POLE2 TLR4 ZBTB1 GPR137B PLP1 PUF60 CDC25A XPO7 CFAP20 CDKN3 BCHE NFIB HES1 LSM6 CCNA2 VDAC1 POSTN SMYD3 ASAH1 PCCA SLIRP MCM6 IFI27 THY1 FGF13
PLN POLR2K DLK1 SNRPE MDK GOLIM4 ENC1 MOB4 ASPH LOXL1 ATF1 COL16A1 CTSK PTPRD GINS2 MAGED1 UBE2G2 GPSM2 SH3BGRL

Down-regulated or lower (237):
PLXNB2, PPL, BMP2, THBD, TICAM1, PEG10, S100A12, SLC7A11, RRBP1, TFPI2, DYNLT3, IGFBP4, HMGA1, MDH2, IL32, PCK2, MAFB, TACSTD2, PDAP1, VEGFA, TNFSF10, BAMBI, GOT1, PPP1R15A, IGFBP2,
FOLR1, FKBP4, SUSD4, RNASE6, PSMF1, RTN3, CXCL5, TSPAN4, NCF2, IL1RN, PLAUR, DDIT3, SLC7A5, PMAIP1, FLRT3, ANXA3, FCGBP, FCN1, CLTB, CITED2, DEPP1, C5AR1, HLA-DOB, FLOT1, FPR1,
LIMCH1, DNAJB2, CDKN1A, IRF6, EPHA2, PLVAP, SIK1, TPP1, DSG3, ARL4C, TFPI, DLST, LONP1, LARP6, MNDA, JCHAIN, CXADR, SOX9, STAC, CNPY3, TPD52, FCER1G, HYOU1, G6PD, UCHL1,
SERPINB2, INHBB, SDC4, BSG, IFI30, CSF2RB, HLA-DQA1, DNAJB9, CXCL10, KRT81, KCTD12, BCAM, RAD23A, TGFB1, GDI1, ST6GALNAC5, TPD52L1, PLK2, CLC, TYMP, NDRG1, CCDC86, PNPLA6, DHRS3, KLC2,
CLGN, CYBB, STX1A, PFKM, PSAP, ZFP36, FUT1, IDO1, PVALB, CHAC1, GNG11, NUPR1, AQP3, PRKACA, CLU, TM4SF1, CXCL9, SLC6A14, SEL1L, IL33R, BAG3, VWF, TUBA4A, MCOLN1, KRT7,
NFIL3, BTG1, SNX11, BCL3, FGR, PI3, CD14, ADA2, CLDN10, GAB2, TNFAIP2, HSPA5, NRCAM, S100A9, VTCN1, JAG1, ANXA1, CD55, ERBB4, GPRC5A, CX3CR1, BLVRB, HDAC9, VPS28, KRT16,
OPN3, EPHX1, RAD23B, CHGA, CDC42EP1, HSPA6, SLC3A2, INSM1, LAMP3, ATF3, DHCR7, P3H2, PTX3, CALR, XBP1, TMBIM1, OLFML2A, HPCAL1, ARHGEF2, ALDH3B1, ADM, ARNT2, SRD5A1, GULP1, GATA6,
CTSD, EDEM1, TRIB3, S100A10, LCP1, DSC2, CLPTM1, BCL11A, ADAP1, HSD17B6, SERPINB5, CST3, STC2, TYROBP, KYNU, TNNC1, ATF4, TMEM158, DDIT4, ASNS, CD300A, STC1, ALOX5, TMEM214, KRT18,
CD93, KLK7, ABHD4, DNAJA3, KLK10, PLBD1, CBS, C1QA, JUP, OGFRL1, CPVL, GADD45A, INSIG1, HERPUD1, SLC7A7, GSTP1, CXCL8, CFD, SLPI, CDK2AP2, CLEC5A, ITGA3, PHGDH, PPDPF, ACO2,
PACSIN2, ODC1, IER5, IER3, CD163, EIF1, CEBPG, GRB10, HMOX1, BMP6, STAB1, CLEC7A

Gene list: JZL-184
